LPAR1 knockdown 96h HCC515
Homo sapiens, Enrichr library L1000 Kinase and GPCR Perturbations

Set type: genes differentially expressed after knockdown, knockout, mutation or overexpression of the named gene
Resource: https://clue.io/

Up-regulated or higher (300):
PRX, INHA, CCDC40, ITCH, KLHDC3, KISS1, PUS1, FADS1, POU3F4, TBC1D2, DVL3, ARHGAP35, FZD7, UBE2M, PDGFA, EDN2, METTL2B, HS6ST1, RAD51, SLC29A2, POLR3C, ACTA2, GNL3LP1, NDNF, GLYR1,
DNASE2B, NMRK2, SSX5, RANGAP1, CSNK2B, PLSCR2, GSN-AS1, PRKACG, KIT, MADCAM1, CFL1, GHRHR, NR1H3, PLBD1, PRKN, GPR50, PTK2B, PKD2L1, OGA, GPR37L1, IRF5, SCARB1, USP21, KPNA6, TEX11,
HGFAC, CIAO1, PAQR4, CCDC85B, GRINA, DDX54, XPO6, UBASH3A, WDR74, IGF2BP2, RDH8, AMZ2, RAD52, HOXA10, RIC8A, KIR3DL1, MGC2752, SNRNP25, PRRC2C, HSD17B10, DCAF17, HPX, EVL, AKIP1, C5AR2,
HOXB3, FGF22, C2CD2L, ADAM18, GGCX, AQP6, IQCK, VKORC1, PFKFB4, HTR5A, HMOX2, LOC100507630, SNAPC5, CDCA4, KDM4D, ARMH3, ST7, KATNIP, ENOX2, CD19, CPOX, NSA2, HABP4, TBL3, PRDM8,
MED24, TAB1, MKRN2, BICDL1, ZNF324B, TNFRSF4, PLA2G3, SLC25A3, CHRD, SREBF2, DDX52, ZSCAN12, PAPPA2, GH2, ODF2, TLN1, LGALS13, NCKIPSD, HOXC8, SNCB, FGF17, SERPINF2, OR2B6, SLC24A1, KRT3,
PDCD1LG2, LIME1, BAG4, RBM39, PRKCQ, CRLF2, PPY2P, CDK10, PPP1R37, PRKAA2, PTGS2, ACTB, ERICH1, KDM5B, RAD54L2, SPAG11A, CLEC16A, RAB11FIP3, BCL2L1, OR10C1, LSS, RRP9, TYK2, KRT35, SMYD5,
MAGEL2, TBX1, MBP, TRMT1, NAT9, IMP4, LILRB5, TPRA1, GRK6, SLC5A5, MAT1A, LUZP1, ABCF1, BRSK2, SLC18A1, OCM2, RBM28, KHK, NF2, DUSP21, NDUFAF5, PGPEP1, USP25, EPHX2, TBC1D5,
EYA3, OR7A17, SYT17, OXR1, PDK4, OR10H2, PISD, GGA1, FOXC2, PAK2, KCNQ1DN, CT62, APOOL, TRANK1, MEA1, SORBS3, PLXNA3, METTL3, SIX2, METTL25B, LOC145678, SNTB2, RBM19, ARR3, MTNR1A,
SPTLC2, SPTLC3, TFB1M, MYC, MON2, DSCAM, FOXP3, BARX2, SLC25A1, MXD3, GLP1R, RPL23AP32, TMEM209, TCL6, EFNA4, LUZP4, MPHOSPH9, ERG, FLJ11292, FOXB1, C1orf115, TTR, ITIH3, USP32, CGA,
LOC400084, HES2, H6PD, SKP2, SHFL, SMPD2, KCNJ9, ZNF277, DHFR, ATOX1, TNFRSF9, MYLK, SPATA2, KEL, IFNB1, FASLG, KSR1, TRMO, PRKCG, SYDE1, NR1D2, SCIN, KLF12, RXRB, INSL5,
LINC01711, IFT122, PIP5K1A, LAS1L, ARL4D, IKZF4, CRKL, PDK3, CBX4, WIZ, SLC14A2, ZNF749, TAFAZZIN, MYOG, SLC25A5, BAG6, TMEM212, PIWIL1, CDKN2A-AS1, GAPDH, RHCG, VEGFB, ZYX, TBC1D22A, SRGAP2,
DHPS, BUB1, IL12RB1, CATSPERG, LPCAT1, PPIL2, GMNN, RNF40, SNX29, POFUT2, EXOSC9, RO60, COL4A4, FCHO1, CHMP7, DAP3, CHAF1B, RNF31, DGKQ, BIRC7, ZFHX2, RPL6, ASF1B, SSX3, BEND5

Down-regulated or lower (300):
PTENP1, CCNP, RNF186, PCDHB17P, LSM5, MILR1, RPL23A, SLC11A1, TNFSF18, NGDN, KCNAB1, ADAMTS20, PNLIPRP1, CCDC177, GSTCD, ARHGEF16, TCF7L2, AVL9, SPDL1, HIGD1B, TCEAL1, NAB1, ZNF638, PSG9, HUS1,
KNL1, CYP39A1, AFF2, CHPF2, ACRV1, CNTNAP3B, GPR161, PTPRC, PSMD7, ZFP37, BAZ1A, IMPDH1, TMEM40, LENEP, CDC14A, RABGAP1, GLRA3, SNED1, CYBB, ARSF, KCNH6, GLS2, SMPD3, PCDHGA1, ALOXE3,
GP5, HCN4, ZNF780B, NDUFAF4, ZDHHC13, LOC79999, PDGFRB, TMEM267, CMKLR2, GMEB1, IQCH, LOC730227, ABCC9, PDZRN4, RIF1, GLMN, RAP2B, SPEN, IDH1, PTPRO, SH2D3C, PHTF2, FEV, CERNA1, FOXM1,
ADM2, SNAPC3, SYCE1L, CBLN1, SLC19A4P, CHRNB3, MCUB, TSSK1B, TMX4, GOLT1B, SYNGR4, TRAPPC3, COL8A1, IDS, CACNA2D3, SLC25A14, CYLC2, PEX7, FAM135A, RPL39, TARDBP, EIF4G2, FAAH, DOP1A, DISC1,
LDHAL6B, ADGRV1, GJA9, NAIP, TMC7, NDUFB4, ITGA5, SLC30A5, PIN4, FLJ21369, CYP20A1, RNF185, NOX3, IFNA8, RPSA, MROH9, MAP2K4, LINS1, THAP11, ATP5IF1, ST8SIA3, TCEA2, URGCP, TEX12, PHF20L1,
RCVRN, DDX28, PLAA, FBXO4, LMTK2, COG2, GAN, PLA2R1, DNAH2, PRPH2, ENDOU, PSMA2, PCDH8, GDNF, PODNL1, MSH4, PCDHGA11, GAS8-AS1, TNPO2, AMELY, NHERF4, KIF25, OR3A1, CERK, PTH,
MTMR7, KRTAP9-9, MYO7B, RPS16, ZNF234, PPP6R1, NUP98, PCDHA2, PRR3, PTH1R, ZNF432, KLKB1, RPS2P45, ID2B, HRH4, IFNA10, VHL, RBX1, SPIN2A, TRPC5, AGPAT4, MAPK8, PRKD2, JAKMIP2, ZNF236,
CAVIN2, KRTAP1-1, KPNA1, FAM204A, SEMA4A, EVPL, PHF14, FAM66D, LINC02249, ACVR2A, ANKRD34C, CDSN, PUS3, CDK13, CYSLTR1, IFNA5, LYZL6, OSBPL10, ZNF674, SOX17, CEACAM21, KCNB2, SFRP5, ULBP1, GPX7,
LCOR, RPS28, BPESC1, KLHL11, TMEM127, EAF2, CIAPIN1, FNTB, IL36G, VENTXP1, MIA2, CBL, RMND5B, TSBP1, OTUB2, CPLANE2, SNRK, LHX6, CCKAR, S100P, IFNA16, ASF1A, RET, CST5, PPEF2,
LRP3, ATP11A, LRRC14, QTMAN, CSF3, ANXA2, CLEC4E, HDAC4, WNT6, TAS2R16, INHBA, PPIB, SMG7, TTC13, ZNF355P, TAF13, ATP6V0B, ENTREP2, LEF1, LOC646934, MAGEB3, FAM106A, SAA3P, ACTR2, GPR31,
H3-4, ADAP2, PDHA2, CHAT, SLC35F6, TMOD2, GPR75, SLC15A3, CYLC1, KIF13A, MCHR1, KIAA0485, CALCR, SNX1, SEMA5A, KRTAP4-7, PON1, VEGFC, KLK13, MGC4859, SCML2, POU2F3, SCN9A, MAX, DIAPH2-AS1,
ASS1, RBM34, AMACR, CASP6, ACTL7A, MAPK14, PFDN1, DYNC1LI1, DRD2, ORC4, ZNF835, SAXO6, MED13, ST20, WNK1, AHDC1, EPHA5, NDUFB2, MASP1, MCM6, TULP2, RPA4, LYPLA2P1, PLCB2, MCM5
